bupivacaine-7435
Homo sapiens, Harmonizome dataset CMAP Signatures of Differentially Expressed Genes for Small Molecules

Set type: small molecule perturbation
Association: gene-small molecule associations by differential expression of gene following small molecule perturbation
Measurement: gene expression by microarray

Increased expression (100):
ABL2, ADAP2, AGMAT, AKR1C2, ARFRP1, ATP2A3, BAG4, BCL3, BIN1, BMP4, CAVIN1, CCS, CEACAM6, CEP350, CHKB, CHPF2, COA1, COL5A1, COQ7, CSNK2A1, CTDSP1, CTIF, CUL2, DIO2, DOK4,
DTNA, DUSP13B, EHBP1L1, EHD1, EPHA2, EPN2, EXOC7, FGD1, FGFR4, GLS2, GRK2, GRK3, H4C3, HCFC1, HDAC4, HTT, IFT140, IL15RA, IL4R, INO80B, KDM7A, KLF3, KLHDC3, KLHL26, LONP2,
LPIN2, LRRC61, MAPRE3, MECP2, MPDZ, MTERF4, MVB12B, NAB2, NDE1, NEDD9, NF1, NFKBIB, NOLC1, PCDHA5, PDK2, PHF20L1, PILRB, POLL, PPAN, PPIL2, R3HDM4, RAB11FIP3, RARA, RASAL1, RPL37A,
S100A6, SETD4, SIRT3, SMPD2, SNAPC4, SNCA, SOX13, SOX4, SPHK1, SPTBN1, SRCAP, ST3GAL4, TAF6L, TICAM1, TLE2, TMPRSS3, TREX1, TXNRD2, UNC93B1, UPK3B, WWP2, ZER1, ZFP36L2, ZFTRAF1, ZNF93

Decreased expression (98):
- ABLIM3 (actin binding LIM protein family member 3)
- AMFR (autocrine motility factor receptor)
- AP1S1 (adaptor related protein complex 1 subunit sigma 1)
- APH1A (aph-1A gamma-secretase subunit)
- ARHGEF1 (Rho guanine nucleotide exchange factor 1)
- ATP8B2 (ATPase phospholipid transporting 8B2)
- BAX (BCL2 associated X, apoptosis regulator)
- BBC3 (BCL2 binding component 3)
- C1orf159 (chromosome 1 open reading frame 159)
- CASZ1 (castor zinc finger 1)
- CCDC186 (coiled-coil domain containing 186)
- CCDC6 (coiled-coil domain containing 6)
- CCDC85C (coiled-coil domain containing 85C)
- CHST11 (carbohydrate sulfotransferase 11)
- CHST12 (carbohydrate sulfotransferase 12)
- CLSPN (claspin)
- CTC1 (CST telomere replication complex component 1)
- CTNNB1 (catenin beta 1)
- DAZAP1 (DAZ associated protein 1)
- DCAF13 (DDB1 and CUL4 associated factor 13)
- DLST (dihydrolipoamide S-succinyltransferase)
- DNAJC17 (DnaJ heat shock protein family (Hsp40) member C17)
- EAF2 (ELL associated factor 2)
- ECHDC3 (enoyl-CoA hydratase domain containing 3)
- EIF2S3 (eukaryotic translation initiation factor 2 subunit gamma)
- ENTPD5 (ectonucleoside triphosphate diphosphohydrolase 5)
- EPB41L5 (erythrocyte membrane protein band 4.1 like 5)
- EPPK1 (epiplakin 1)
- ETAA1 (ETAA1 activator of ATR kinase)
- FAAP24 (FA core complex associated protein 24)
- FAM131A (family with sequence similarity 131 member A)
- FAM86C1P (family with sequence similarity 86 member C1, pseudogene)
- FKBP10 (FKBP prolyl isomerase 10)
- FKBP14 (FKBP prolyl isomerase 14)
- FRS2 (fibroblast growth factor receptor substrate 2)
- GALNT14 (polypeptide N-acetylgalactosaminyltransferase 14)
- GATAD2A (GATA zinc finger domain containing 2A)
- GATC (glutamyl-tRNA amidotransferase subunit C)
- GDAP1 (ganglioside induced differentiation associated protein 1)
- GLI3 (GLI family zinc finger 3)
- GPRASP1 (G protein-coupled receptor associated sorting protein 1)
- GTF2A1 (general transcription factor IIA subunit 1)
- GUSBP3 (GUSB pseudogene 3)
- H1-0 (H1.0 linker histone)
- H1-2 (H1.2 linker histone, cluster member)
- H1-3 (H1.3 linker histone, cluster member)
- H2AC13 (H2A clustered histone 13)
- H2AC14 (H2A clustered histone 14)
- HIRA (histone cell cycle regulator)
- IRF7 (interferon regulatory factor 7)
- KIFC1 (kinesin family member C1)
- LAMA3 (laminin subunit alpha 3)
- LDAF1 (lipid droplet assembly factor 1)
- LMNB1 (lamin B1)
- MFSD11 (major facilitator superfamily domain containing 11)
- MGA (MAX dimerization protein MGA)
- MSL2 (MSL complex subunit 2)
- NEAT1 (nuclear paraspeckle assembly transcript 1)
- PAFAH1B2 (platelet activating factor acetylhydrolase 1b catalytic subunit 2)
- PARPBP (PARP1 binding protein)
- PDIA3 (protein disulfide isomerase family A member 3)
- PEX26 (peroxisomal biogenesis factor 26)
- PFDN6 (prefoldin subunit 6)
- PIP5K1A (phosphatidylinositol-4-phosphate 5-kinase type 1 alpha)
- PTDSS2 (phosphatidylserine synthase 2)
- RAC3 (Rac family small GTPase 3)
- RNF121 (ring finger protein 121)
- RNF146 (ring finger protein 146)
- RNF2 (ring finger protein 2)
- RPL13P5 (ribosomal protein L13 pseudogene 5)
- SCUBE2 (signal peptide, CUB domain and EGF like domain containing 2)
- SH3BGR (SH3 domain binding glutamate rich protein)
- SLC39A7 (solute carrier family 39 member 7)
- SNORA21 (small nucleolar RNA, H/ACA box 21)
- SPSB1 (splA/ryanodine receptor domain and SOCS box containing 1)
- SREK1IP1 (SREK1 interacting protein 1)
- STBD1 (starch binding domain 1)
- STK16 (serine/threonine kinase 16)
- TAF13 (TATA-box binding protein associated factor 13)
- TAF15 (TATA-box binding protein associated factor 15)
- TAF5L (TATA-box binding protein associated factor 5 like)
- TCTN1 (tectonic family member 1)
- TEAD1 (TEA domain transcription factor 1)
- TET3 (tet methylcytosine dioxygenase 3)
- THRAP3 (thyroid hormone receptor associated protein 3)
- TNKS2 (tankyrase 2)
- TRAPPC14 (trafficking protein particle complex subunit 14)
- TRIM25 (tripartite motif containing 25)
- TRPM4 (transient receptor potential cation channel subfamily M member 4)
- TSC22D4 (TSC22 domain family member 4)
- TUBA3C (tubulin alpha 3c)
- VASH2 (vasohibin 2)
- WDR76 (WD repeat domain 76)
- ZBTB6 (zinc finger and BTB domain containing 6)
- ZNF205 (zinc finger protein 205)
- ZNF428 (zinc finger protein 428)
- ZNF480 (zinc finger protein 480)
- ZSCAN26 (zinc finger and SCAN domain containing 26)
